Increased/decreased drug resistance in HAP-1, Paclitaxel (Taxol) 25 nM
Homo sapiens, BioGRID ORCS

The authors screened for human ubiquitin pathway genes, including 629 E3 ubiquitin ligases and 56 deubiquitinating enzymes (DUBs), whose knockout led to increased resistance to the specified drug (positive log2fc) or increased sensitivity to the drug (negative log2fc).|Biological process: Mitosis

Cells: HAP-1 (Chronic Myelogenous Leukemia Cell Line)
Setup: Drug Exposure, 8 Days, Paclitaxel (Taxol) 25 nM
Phenotype: response to chemicals
Library: CRISPRn (Hundley, 2021) (CRISPRn, knockout, Cas9)
Format: Pool, positive and negative selection
Genes scored: 697
Analysis: Log2 Fold Change (L2FC)
Hit criterion: Score.1 (Log2FC) <= -0.3 AND Score.2 (p-Value) <= 0.01 OR Score.1 (Log2FC) >= 0.3 AND Score.2 (p-Value) <= 0.01
Study: Hundley FV (2021), PMID 33539788

Hits (1):
- BAP1 (BRCA1 associated deubiquitinase 1): Log2FC -0.46
